Perturbed factor: DNMT3B (DataSet_04_044)
Species: Homo sapiens
Database: KnockTF
Method: differential expression after knockdown or knockout of a transcription factor or cofactor; direction is not given

Most changed genes, in the source's order (500):
ZNF385D, PACRG, KCNH3, CNDP1, TLX2, PLCB2, MUC12, FLT4, CPA5, HLA-DQB1, GOLGA6B, P2RY6, SHROOM3, TEX14, LOC100288570, SOD3, WIPF1, IL2RB, S1PR4, CD163, DNMT3L, MLNR, CHRNB4, ODF2L, SH2D3C,
COL9A1, KCNC1, KCNQ5, NAP1L2, FOXH1, LRAT, EPHB2, RASGRP3, SLC16A14, KLK2, USP50, STARD6, CSRNP3, SERPINB2, MEG3, ANKRD20A3P, GRAMD1B, FAR2, PAPLN, ALDH3A1, BMP2, BCAN, KIT, DGKI, BTNL9,
ADRA1D, TMPRSS7, LDHB, TULP2, MUSTN1, ICA1, MYBPC2, PODNL1, BHLHE41, CXXC4, SYN1, WNT6, IQSEC3, CALHM2, SPARCL1, SLC16A12, C1QL3, NPW, CCDC73, ZNF560, FXYD7, PNMA2, PCDHGA10, OBP2A, ATP1A3,
MRGPRX4, FOXP3, CCDC136, GPR158, SLC26A9, ANKRD20A1, NHERF4, PCDHAC2, PCNX2, CPNE9, PTPRN, PHF21B, SCTR, RPH3A, CALB1, GRIK5, CSF3, IL18RAP, CSN1S1, NAPSA, FHAD1, CCDC3, DPYSL5, GFI1B, NEGR1,
DNAH12, ZNF454, PLD5, SLIT3, PPP1R14C, LCN8, CYS1, CECR7, PCDHAC1, H3C2, LRFN4, TNFSF12-TNFSF13, SH2D6, UST, IRAG2, SULT1C5P, PYY2, HOXA10, H2AC14, CACNA2D2, IL10RA, PPP1R1B, ARHGAP24, MUC7, ACOT6,
MIP, LAMA2, MGC27382, IHH, DNAH7, PKIA, ADAM8, RTN4R, CHGA, GATA1, CD160, BCL11A, PDLIM4, ENAM, SPINK5, GPR55, CELA3A, MUC4, TMEM171, CABP1, NCF1, ALPP, FAM153A, SPDYE5, FAM153B,
SBK2, ZNF239, OR2A12, PCDHGC4, H4C4, B3GNT8, CITED1, TDRD12, MAG, CPSF4L, ODAD3, ARL11, MYOM2, DLX5, PTGDS, DUOXA1, CNTN4, MYH15, LINC01600, NNMT, NELL2, TMEM212, FSCN2, TINAG, SEMA3C,
PREX1, GNAT2, PSG3, PCDHB9, SPTBN5, ATP2A3, GCGR, RNASE2, OR2A20P, PHLDA2, SOHLH1, RAB3C, PZP, PRSS30P, DLEC1, HHATL, MRC2, ALOX5, ARHGAP6, PDZD4, SEMA5B, GP6, POU4F3, LAMB4, TEKT2,
PTK6, FOLR1, MDGA1, APC2, GRIN3B, DNAI7, RUNX2, HIVEP3, KLF2, EPB41L4A, PXDN, PTPRE, VTCN1, PELI2, FNDC7, GABPB2, BOC, SPATA9, DAAM2, INA, KLHL35, PCDH15, RSPH10B, GRIP1, RASEF,
CPLX4, SCARA5, AZU1, HPSE, WDR49, AMIGO3, C14orf39, C10orf67, TPRXL, TMEM119, RIMBP3C, AQP12B, RNF133, MDS2, ITGBL1, LY6G6C, CCL27, FRG2B, KIF4B, LOC100132077, UGT1A4, SLEAR, PCDHA10, MYLK3, TREM2,
HTR3B, HLA-DPA1, FIBCD1, ZNF618, KCTD19, TSPO2, ACMSD, NRG1, PRKCB, TRIM9, WNT8A, CALCRL, DPYSL3, GFPT2, FGF2, PTGER4, FSIP2, CASQ1, NRXN2, HBG2, LRRN4, TMEM86A, SYTL4, KLHDC7B, SLC25A34,
AHSP, TSHZ2, LIMS3, COPZ2, GCK, GLI1, IL5, FGD2, BEND6, NRG2, COL6A3, TMEM92, MFSD2A, SNX31, JAG2, ROBO2, ZACN, SLIT1, ZSCAN5B, EFCAB10, ARHGAP15, VGF, FAM171B, HSPB7, PBX1,
KRT39, ADH1A, CLMB, STRC, GPM6A, KSR2, MAFA, PSG11, CHRDL2, HBA1, RPL23P8, ADIG, KLRK1, TANC2, ST6GALNAC2, GNAO1, ANGPT2, COL10A1, TRIM7, ALOX15, TMIGD1, DNM3, TAS2R50, CKMT1A, CORT,
C9orf153, CNFN, GCNT1, SPTBN4, ADH1B, MFSD2B, KRT12, EFHB, VSX1, TCEAL7, DPYS, DNAH10, PKHD1L1, CLCF1, UNC5B, CPLX1, ADCY3, PRODH, H2AC20, NPAS1, HOXC8, COL23A1, LAMC2, CRMP1, CDH17,
EPB41L3, SLC7A8, MMP9, COL20A1, NOL4, TNFSF13B, ATRNL1, HAND1, PLCD4, CASQ2, SASH3, ASPHD2, HOXD10, PLVAP, CFHR5, HRH4, SCN7A, RHCG, RHBDL3, DMRTA2, TRPM8, ECE2, SSBP2, PNLDC1, DRD2,
GRIK4, GABRA2, KCNE4, GRM1, ABI3BP, PPP1R3A, PLCL2, EPHB1, SAMSN1, LRGUK, AGRP, CD200R1, PRICKLE2, ASB5, DACT1, SCN3B, ZMAT1, KLK6, PMCHL2, KRT6C, KCND3, MYOZ2, LRRN3, CXCR2, CTAGE10P,
TIGIT, GALR2, GOLGA8G, ASCL2, B3GALT5, SCN5A, TBX1, UBL4B, CYP4X1, RHD, NHS, PDCD1, COL25A1, BNIP5, ARMCX4, RPA4, HLA-DOA, C9orf57, OR2H1, EVPLL, FAM95B1, TAS2R46, XIST, TNF, ADAM21P1,
EGOT, CRYBB2, PCDHA11, PCDHGA11, ARMS2, TCF24, GDF10, CEACAM20, H2AC17, CNGA1, AKAP14, H2AC15, CNGB1, LPAL2, COX6B2, HSPB6, ADAM2, GAS2L1, PPP2R3A, PI3, ZFR2, CAV1, PRR7, NOX3, H2AC18,
SHD, ELFN1, MACROD2, BCHE, BANK1, SCAND1, TLE2, CPM, C20orf144, PCDH19, BEX5, PAGE2B, OASL, NID2, ZFHX4, SLC22A8, SLAMF9, WDR88, KLRC2, SLC12A8, KRT7, CDHR5, IFI44L, TRIM31, LIME1,
SRI, CST4, MLPH, GTSF1, IQCF1, SATB1, MEIG1, GPR179, CLEC10A, CC2D2B, DKK4, MYLK2, GRIN2C, CIMAP1D, H3C3, IP6K3, RHBDL1, NRXN3, ARSF, CAMK2A, RRN3P2, PHACTR1, SIPA1L2, RFPL2, ARHGEF4
